Organism: Homo sapiens
Source: Harmonizome dataset Tahoe Therapeutics Tahoe 100M Perturbation Atlas
Set type: drug perturbation
Association: gene-drug perturbation associations by differential expression of gene following drug perturbation
Measurement: gene expression by RNA-seq

Increased expression (100):
- MYH9 (myosin heavy chain 9)
- HIVEP2 (HIVEP zinc finger 2)
- HMGA2 (high mobility group AT-hook 2)
- ZSWIM6 (zinc finger SWIM-type containing 6)
- INTS6 (integrator complex subunit 6)
- ASPH (aspartate beta-hydroxylase)
- FNDC3B (fibronectin type III domain containing 3B)
- NALF1 (NALCN channel auxiliary factor 1)
- VCL (vinculin)
- PRELID2 (PRELI domain containing 2)
- HNRNPA2B1 (heterogeneous nuclear ribonucleoprotein A2/B1)
- GLIS3 (GLIS family zinc finger 3)
- PDLIM5 (PDZ and LIM domain 5)
- NAV1 (neuron navigator 1)
- TRIO (trio Rho guanine nucleotide exchange factor)
- SAMD4A (sterile alpha motif domain containing 4A)
- NAV2 (neuron navigator 2)
- PDE3A (phosphodiesterase 3A)
- MSN (moesin)
- EXT1 (exostosin glycosyltransferase 1)
- RASA2 (RAS p21 protein activator 2)
- PALM2AKAP2 (PALM2 and AKAP2 fusion)
- BNIP3L (BCL2 interacting protein 3 like)
- MAGI2 (membrane associated guanylate kinase, WW and PDZ domain containing 2)
- MYO10 (myosin X)
- CLIC4 (CLIC family member 4)
- SFPQ (splicing factor proline and glutamine rich)
- AGAP1 (ArfGAP with GTPase domain, ankyrin repeat and PH domain 1)
- FLNA (filamin A)
- PLEC (plectin)
- GLS2 (glutaminase 2)
- MACF1 (microtubule actin crosslinking factor 1)
- PLOD2 (procollagen-lysine,2-oxoglutarate 5-dioxygenase 2)
- RCOR1 (REST corepressor 1)
- CLIP2 (CAP-Gly domain containing linker protein 2)
- DDX5 (DEAD-box helicase 5)
- ACTN1 (actinin alpha 1)
- ZNF638 (zinc finger protein 638)
- AEBP2 (AE binding protein 2)
- LPP (LIM domain containing preferred translocation partner in lipoma)
- BRIP1 (BRCA1 interacting DNA helicase 1)
- SIPA1L1 (signal induced proliferation associated 1 like 1)
- DSCAM (DS cell adhesion molecule)
- DGKI (diacylglycerol kinase iota)
- PEAK1 (pseudopodium enriched atypical kinase 1)
- DYNC1H1 (dynein cytoplasmic 1 heavy chain 1)
- SLIT2 (slit guidance ligand 2)
- IPO9 (importin 9)
- MICAL2 (microtubule associated monooxygenase, calponin and LIM domain containing 2)
- MCL1 (MCL1 apoptosis regulator, BCL2 family member)
- HNRNPH1 (heterogeneous nuclear ribonucleoprotein H1)
- IMMP2L (inner mitochondrial membrane peptidase subunit 2)
- AGO2 (argonaute RISC catalytic component 2)
- NABP1 (nucleic acid binding protein 1)
- SPTAN1 (spectrin alpha, non-erythrocytic 1)
- MAP4K4 (mitogen-activated protein kinase kinase kinase kinase 4)
- TLE4 (TLE family member 4, transcriptional corepressor)
- EFCAB13 (EF-hand calcium binding domain 13)
- CEMIP (cell migration inducing hyaluronidase 1)
- FNDC3A (fibronectin type III domain containing 3A)
- ERN1 (endoplasmic reticulum to nucleus signaling 1)
- SLCO1C1 (solute carrier organic anion transporter family member 1C1)
- CTNNA1 (catenin alpha 1)
- SLC38A2 (solute carrier family 38 member 2)
- JARID2 (jumonji and AT-rich interaction domain containing 2)
- FGF5 (fibroblast growth factor 5)
- ARHGAP31 (Rho GTPase activating protein 31)
- PPP1R15A (protein phosphatase 1 regulatory subunit 15A)
- MPRIP (myosin phosphatase Rho interacting protein)
- EGFR (epidermal growth factor receptor)
- FMNL2 (formin like 2)
- HSPA8 (heat shock protein family A (Hsp70) member 8)
- DCBLD2 (discoidin, CUB and LCCL domain containing 2)
- ARHGAP22 (Rho GTPase activating protein 22)
- ATG7 (autophagy related 7)
- KLF12 (KLF transcription factor 12)
- NFE2L1 (NFE2 like bZIP transcription factor 1)
- ANO6 (anoctamin 6)
- WNT2B (Wnt family member 2B)
- PRKAR1A (protein kinase cAMP-dependent type I regulatory subunit alpha)
- SLC2A13 (solute carrier family 2 member 13)
- ADAM32 (ADAM metallopeptidase domain 32)
- GLRX (glutaredoxin)
- HNRNPU (heterogeneous nuclear ribonucleoprotein U)
- FAM177A1 (family with sequence similarity 177 member A1)
- TOP1 (DNA topoisomerase I)
- HSP90AA1 (heat shock protein 90 alpha family class A member 1)
- HYCC1 (hyccin PI4KA lipid kinase complex subunit 1)
- GPATCH2L (G-patch domain containing 2 like)
- TIAM2 (TIAM Rac1 associated GEF 2)
- ABL2 (ABL proto-oncogene 2, non-receptor tyrosine kinase)
- BRD2 (bromodomain containing 2)
- CALM2 (calmodulin 2)
- KLC1 (kinesin light chain 1)
- SPTBN1 (spectrin beta, non-erythrocytic 1)
- JAK1 (Janus kinase 1)
- NAP1L1 (nucleosome assembly protein 1 like 1)
- PRKCE (protein kinase C epsilon)
- CAPRIN2 (caprin family member 2)
- TTC23L (tetratricopeptide repeat domain 23 like)

Decreased expression (100):
- VIM (vimentin)
- GAPDH (glyceraldehyde-3-phosphate dehydrogenase)
- HSPA5 (heat shock protein family A (Hsp70) member 5)
- HSP90B1 (heat shock protein 90 beta family member 1)
- NDRG1 (N-myc downstream regulated 1)
- INHBA (inhibin subunit beta A)
- FN1 (fibronectin 1)
- STC1 (stanniocalcin 1)
- SPARC (secreted protein acidic and cysteine rich)
- P4HB (prolyl 4-hydroxylase subunit beta)
- MMP1 (matrix metallopeptidase 1)
- COL1A1 (collagen type I alpha 1 chain)
- HLA-B (major histocompatibility complex, class I, B)
- COL1A2 (collagen type I alpha 2 chain)
- FTL (ferritin light chain)
- SERPINE1 (serpin family E member 1)
- B2M (beta-2-microglobulin)
- ATP13A3 (ATPase 13A3)
- LIMS1 (LIM zinc finger domain containing 1)
- P4HA1 (prolyl 4-hydroxylase subunit alpha 1)
- REV3L (REV3 like, DNA directed polymerase zeta catalytic subunit)
- TMSB10 (thymosin beta 10)
- GOLGA4 (golgin A4)
- FAM13A (family with sequence similarity 13 member A)
- GREM1 (gremlin 1, DAN family BMP antagonist)
- PABPC1 (poly(A) binding protein cytoplasmic 1)
- UACA (uveal autoantigen with coiled-coil domains and ankyrin repeats)
- AKAP12 (A-kinase anchoring protein 12)
- ERO1A (endoplasmic reticulum oxidoreductase 1 alpha)
- PDE4D (phosphodiesterase 4D)
- ADM (adrenomedullin)
- EMP1 (epithelial membrane protein 1)
- RPS6 (ribosomal protein S6)
- LMAN1 (lectin, mannose binding 1)
- MMP12 (matrix metallopeptidase 12)
- LDHA (lactate dehydrogenase A)
- HLA-A (major histocompatibility complex, class I, A)
- PTMA (prothymosin alpha)
- PDIA3 (protein disulfide isomerase family A member 3)
- S100A6 (S100 calcium binding protein A6)
- TPM4 (tropomyosin 4)
- ASAP1 (ArfGAP with SH3 domain, ankyrin repeat and PH domain 1)
- PHLDA1 (pleckstrin homology like domain family A member 1)
- ANXA2 (annexin A2)
- CALR (calreticulin)
- ADAMTS6 (ADAM metallopeptidase with thrombospondin type 1 motif 6)
- OXR1 (oxidation resistance 1)
- RPLP1 (ribosomal protein lateral stalk subunit P1)
- TMEM165 (transmembrane protein 165)
- ANKRD28 (ankyrin repeat domain 28)
- PITPNC1 (phosphatidylinositol transfer protein cytoplasmic 1)
- COL6A1 (collagen type VI alpha 1 chain)
- LGALS1 (galectin 1)
- TFPI2 (tissue factor pathway inhibitor 2)
- TM4SF1 (transmembrane 4 L six family member 1)
- CD44 (CD44 molecule (IN blood group))
- EEF2 (eukaryotic translation elongation factor 2)
- EIF1 (eukaryotic translation initiation factor 1)
- FTH1 (ferritin heavy chain 1)
- MARCKS (myristoylated alanine rich protein kinase C substrate)
- AFF3 (ALF transcription elongation factor 3)
- LOX (lysyl oxidase)
- ABCA1 (ATP binding cassette subfamily A member 1)
- PAPPA (pappalysin 1)
- CLMP (CXADR like cell adhesion molecule)
- HILPDA (hypoxia inducible lipid droplet associated)
- TPT1 (tumor protein, translationally-controlled 1)
- BTG1 (BTG anti-proliferation factor 1)
- ADAMTS12 (ADAM metallopeptidase with thrombospondin type 1 motif 12)
- RTN4 (reticulon 4)
- WNT5A (Wnt family member 5A)
- RPS8 (ribosomal protein S8)
- CANX (calnexin)
- NPEPPS (aminopeptidase puromycin sensitive)
- UGCG (UDP-glucose ceramide glucosyltransferase)
- PAG1 (phosphoprotein membrane anchor with glycosphingolipid microdomains 1)
- MAP1B (microtubule associated protein 1B)
- KPNB1 (karyopherin subunit beta 1)
- RAI14 (retinoic acid induced 14)
- PRRX1 (paired related homeobox 1)
- SASH1 (SAM and SH3 domain containing 1)
- RPL34 (ribosomal protein L34)
- IGFBP4 (insulin like growth factor binding protein 4)
- FBN1 (fibrillin 1)
- UBA6 (ubiquitin like modifier activating enzyme 6)
- RND3 (Rho family GTPase 3)
- RAB1A (RAB1A, member RAS oncogene family)
- RPL35A (ribosomal protein L35a)
- WASF2 (WASP family member 2)
- RPS13 (ribosomal protein S13)
- SRP54 (signal recognition particle 54)
- USP3 (ubiquitin specific peptidase 3)
- GARS1 (glycyl-tRNA synthetase 1)
- LOC112694756 (uncharaterized LOC112694756)
- ARHGAP21 (Rho GTPase activating protein 21)
- RBPJ (recombination signal binding protein for immunoglobulin kappa J region)
- ADAM9 (ADAM metallopeptidase domain 9)
- PLEKHA5 (pleckstrin homology domain containing A5)
- ARPC2 (actin related protein 2/3 complex subunit 2)
- PKM (pyruvate kinase M1/2)

Gene list: Clonidine (hydrochloride)_hTERT-HPNE
Clonidine (hydrochloride) perturbation in hTERT-HPNE cell line (Tahoe Therapeutics)
